GMNN
Homo sapiens, Enrichr library LINCS L1000 CRISPR KO Consensus Sigs

Set type: genes differentially expressed after knockdown, knockout, mutation or overexpression of the named gene
Resource: https://maayanlab.cloud/sigcom-lincs/#/Download

Up-regulated or higher (246):
ABCA1, ABCG1, ABHD3, ABLIM1, ACKR3, ADAM8, ADGRG2, AGR2, AHCY, AHNAK2, AKR1B10, ANO1, ANXA10, ANXA4, ARMCX2, ARMCX3, ARNT2, BGN, BHLHE41, BICC1, BLNK, BPHL, BTG3, CA12, CA2,
CALD1, CALML3, CD58, CD63, CD9, CD99, CDC25B, CDH6, CDKN1A, CHAC1, CHST15, COL16A1, COL5A3, CSRP1, CSTA, CSTB, CTSL, CTSV, DDB2, DDIT3, DERA, DGKD, DNAJB9, DNM1L, DOK5,
DSC3, DSG3, ECM1, EGR2, EHD3, EMP1, EMX2, ETS1, EYA2, FABP3, FABP4, FAS, FBN2, FCGRT, FGFBP1, FGFR2, FIS1, FN1, FXYD3, FZD10, GADD45A, GALNT14, GNAS, GNG11, GPNMB,
GPR137B, GPRC5B, GPX1, GRB7, GRN, GSN, GSTP1, HDAC1, HDAC9, HERC6, HLA-DMB, HOPX, HSPA1A, HSPA2, IER5, IFI27, IFI44, IFI44L, IFI6, IFIT1, IFIT3, IL1R1, IL1RN, INAVA, IRF9,
ISG15, ISG20, ITGA7, ITGB4, ITPKB, JAG1, JAK1, JUP, KDELR3, KIAA0930, KLK10, KLK11, KRT13, KRT14, KRT16, KRT17, KRT5, KRT6A, KRT6B, KRT81, L1CAM, LAMB1, LAMB3, LAMC2, LAMP2,
LARP6, LGALS1, LGALS3BP, LMO2, LPAR1, LPAR6, LRIG1, LY6E, LY96, MAGED1, MANSC1, MAP4K4, MARCKSL1, MB, MEIS1, MELK, MFAP5, MGLL, MLLT11, MSLN, MUC5B, MX1, MX2, MXRA7, MYBPC1,
NACC2, NCK1, NDRG1, NPAS2, NRIP1, NT5C2, OAS1, OAS2, OAS3, OASL, OLFML2A, OSBPL10, OXA1L, PDGFD, PDZRN3, PHLDA3, PKP1, PLA1A, PLA2G4C, PLAT, PLAU, PLEKHB1, PLXDC1, PLXNA1, PLXNB2,
PLXNC1, PNMA2, PNMA8A, POLD4, PRAME, PRNP, PTP4A3, PTPRE, PXMP2, PYCARD, QPCT, RAB9A, RAMP1, RASSF2, REEP1, RELB, RGCC, RIN2, RNASE1, RPL39L, RSAD2, RTN2, RYR1, S100A11, S100A2,
S100A8, S100A9, S100P, SAT1, SCG5, SEL1L3, SHROOM2, SIX1, SLC16A4, SLC27A3, SLC2A10, SLPI, SNAI2, SPRR1A, SPRR1B, SPRR2B, SPRR3, SSR4, ST6GALNAC2, STC1, SULT1C2, TACSTD2, TIMM9, TIMP1, TKTL1,
TMPRSS4, TNFAIP6, TNFRSF10B, TNFSF10, TOM1L1, TP63, TRIB2, TRIB3, TRIM22, TRIM29, TSPAN1, UBE2L6, UPP1, USP18, VCAM1, VGLL4, VLDLR, WSB2, ZFP36L1, ZMAT3, ZNF395

Down-regulated or lower (243):
ADAMDEC1, ADH1B, AFG2B, ANKHD1, ANP32E, AOX1, APOA2, APOB, AQP1, ARL4A, AXL, AZGP1, BAG2, BAMBI, BAX, BCLAF1, BDNF, BMI1, C1QA, C1QB, CCDC47, CCK, CCL4, CCN1, CCN2,
CCNA2, CD1E, CD38, CD3D, CD96, CDC20, CDC42, CHD7, CHEK1, CHIT1, CHORDC1, CHPT1, CLCA1, CLDN8, CNTNAP2, COBL, CRYM, CTSZ, CXCL12, CXCL3, CXCL9, CYP4F2, DCXR, DHCR24, DHDDS,
DHRS2, DLAT, DLST, DMBT1, DNAJC6, DNAJC7, DNMT3B, DNTT, DPY19L1, DPYD, E2F2, ECI2, EFEMP1, EIF4E, EIF5A, EMP3, ENC1, EPHB2, EREG, FABP1, FAM8A1, FASN, FBP1, FERMT2, FKBP5,
FUS, FZD5, GAL, GATA2, GATA3, GATAD2A, GCG, GLUL, GMNN, GNA11, GNPTAB, GPR171, GZMB, HBD, HIRA, HLA-DPB1, HLA-DQB1, HLF, HMGB2, HNRNPA0, HNRNPD, HNRNPL, HNRNPR, HSD11B1, HSD11B2,
ID1, ID3, IFNG, IGFBP5, IGLL1, IGSF6, IL7, IL7R, IQGAP2, ITGBL1, ITK, ITM2A, JARID2, JCHAIN, KHSRP, KIF20A, KRT19, KRT20, KRT8, L1TD1, LBR, LEFTY1, LIMCH1, LIN28A, LIN7C,
LMNB1, LSM5, LZTFL1, MAGEA12, MAGEA3, MAGEA6, MAOB, MCOLN1, MCTP1, MEIS2, MMP12, MRS2, MT1E, MT1F, MT1G, MT1H, MT1HL1, MT1M, MT1X, MYB, MYRIP, NAP1L2, NAT1, NDNF, NDUFAB1,
NEBL, NETO2, NLRP2, NMT2, NMU, NOX1, NPR3, NQO2, NR2F1, NR3C2, NRN1, NUCKS1, NUDT21, NUDT4, OLFM4, ORC1, PAK1, PAK1IP1, PAQR3, PDAP1, PDIA3, PDSS1, PLA2G2A, PLBD1, PLEKHJ1,
PODXL, POLR3E, POLR3G, PPP2R1B, PRKAR2B, PROM1, PRPF19, PTGER4, PTX3, PURA, PUS3, RAB20, RAD23B, RAP2A, RAPGEF2, RARRES1, RBM12B, RBM8A, REG3A, RIPOR2, RPIA, RRAS2, RRS1, SATB2, SEH1L,
SERPINA1, SERPING1, SF3A2, SFPQ, SFTPA2, SFTPB, SFTPC, SFTPD, SI, SLC16A7, SLC22A4, SLC26A3, SLC37A4, SLC39A8, SLC5A6, SNCA, SOCS5, SORD, SPARCL1, SPTSSA, SRPK1, TAF15, TAF5, TDP2, TERF1,
TFPI, TGFBR3, THUMPD1, TMA16, TMC5, TMEM38B, TMPRSS2, TMT1A, TRA2B, TRIM36, TSEN2, USP7, VDAC1, XK, ZBTB16, ZBTB18, ZNF804A, ZW10
